Set: Terazosin
Species: Homo sapiens
Database: Enrichr library Proteomics Drug Atlas 2023
Set type: proteins whose abundance changes after treatment with a compound
Resource: https://www.nature.com/articles/s41587-022-01539-0

Up-regulated or higher (147):
- AAMDC (adipogenesis associated Mth938 domain containing)
- ADAM22 (ADAM metallopeptidase domain 22)
- ADGRG6 (adhesion G protein-coupled receptor G6)
- ADI1 (acireductone dioxygenase 1)
- AKT1S1 (AKT1 substrate 1)
- ALG14 (ALG14 UDP-N-acetylglucosaminyltransferase subunit)
- ARL16 (ARF like GTPase 16)
- ARL2BP (ARF like GTPase 2 binding protein)
- ARMC7 (armadillo repeat containing 7)
- ASF1B (anti-silencing function 1B histone chaperone)
- ATG4C (autophagy related 4C cysteine peptidase)
- ATP6V1E2 (ATPase H+ transporting V1 subunit E2)
- BAG3 (BAG cochaperone 3)
- BLOC1S3 (biogenesis of lysosomal organelles complex 1 subunit 3)
- BOD1 (biorientation of chromosomes in cell division 1)
- CALU (calumenin)
- CAMKK1 (calcium/calmodulin dependent protein kinase kinase 1)
- CCDC97 (coiled-coil domain containing 97)
- CCNDBP1 (cyclin D1 binding protein 1)
- CD2BP2 (CD2 cytoplasmic tail binding protein 2)
- CD320 (CD320 molecule)
- CDC34 (cell division cycle 34, ubiquitin conjugating enzyme)
- CDR2 (cerebellar degeneration related protein 2)
- CELSR3 (cadherin EGF LAG seven-pass G-type receptor 3)
- CFAP47 (cilia and flagella associated protein 47)
- CHCHD4 (coiled-coil-helix-coiled-coil-helix domain containing 4)
- CLNS1A (chloride nucleotide-sensitive channel 1A)
- CMIP (c-Maf inducing protein)
- CNTNAP1 (contactin associated protein 1)
- COBLL1 (cordon-bleu WH2 repeat protein like 1)
- COPS8 (COP9 signalosome subunit 8)
- CUEDC2 (CUE domain containing 2)
- DEAF1 (DEAF1 transcription factor)
- DIABLO (diablo IAP-binding mitochondrial protein)
- E2F2 (E2F transcription factor 2)
- E2F4 (E2F transcription factor 4)
- EEF1B2 (eukaryotic translation elongation factor 1 beta 2)
- EMC10 (ER membrane protein complex subunit 10)
- ENTR1 (endosome associated trafficking regulator 1)
- F10 (coagulation factor X)
- F3 (coagulation factor III, tissue factor)
- FAM171A1 (family with sequence similarity 171 member A1)
- FAM177A1 (family with sequence similarity 177 member A1)
- FBXO31 (F-box protein 31)
- FBXO42 (F-box protein 42)
- FEZ2 (fasciculation and elongation protein zeta 2)
- FGB (fibrinogen beta chain)
- FNTA (farnesyltransferase, CAAX box, subunit alpha)
- FOXD2 (forkhead box D2)
- FSIP2 (fibrous sheath interacting protein 2)
- FUBP1 (far upstream element binding protein 1)
- GBA2 (glucosylceramidase beta 2)
- GFOD2 (Gfo/Idh/MocA-like oxidoreductase domain containing 2)
- GINS4 (GINS complex subunit 4)
- GTSF1 (gametocyte specific factor 1)
- HOMEZ (homeobox and leucine zipper encoding)
- HSCB (HscB mitochondrial iron-sulfur cluster cochaperone)
- JAG2 (jagged canonical Notch ligand 2)
- KDELR2 (KDEL endoplasmic reticulum protein retention receptor 2)
- KDM6A (lysine demethylase 6A)
- KLF13 (KLF transcription factor 13)
- KLHL21 (kelch like family member 21)
- LCORL (ligand dependent nuclear receptor corepressor like)
- LINS1 (lines homolog 1)
- LMF1 (lipase maturation factor 1)
- LYSMD3 (LysM domain containing 3)
- LZIC (leucine zipper and CTNNBIP1 domain containing)
- MALSU1 (mitochondrial assembly of ribosomal large subunit 1)
- MAPKAPK5 (MAPK activated protein kinase 5)
- MDK (midkine)
- MDM4 (MDM4 regulator of p53)
- MFAP3 (microfibril associated protein 3)
- MKS1 (MKS transition zone complex subunit 1)
- MLH3 (mutL homolog 3)
- MRFAP1 (Morf4 family associated protein 1)
- MTERF1 (mitochondrial transcription termination factor 1)
- NASP (nuclear autoantigenic sperm protein)
- NAT1 (N-acetyltransferase 1)
- NAT9 (N-acetyltransferase 9)
- NENF (neudesin neurotrophic factor)
- NES (nestin)
- NET1 (neuroepithelial cell transforming 1)
- NFU1 (NFU1 iron-sulfur cluster scaffold)
- OIP5 (Opa interacting protein 5)
- OSCP1 (organic solute carrier partner 1)
- OSTF1 (osteoclast stimulating factor 1)
- PCLO (piccolo presynaptic cytomatrix protein)
- PDZD11 (PDZ domain containing 11)
- PEX5 (peroxisomal biogenesis factor 5)
- PIGW (phosphatidylinositol glycan anchor biosynthesis class W)
- PIMREG (PICALM interacting mitotic regulator)
- PLEKHG2 (pleckstrin homology and RhoGEF domain containing G2)
- PML (PML nuclear body scaffold)
- PNPO (pyridoxamine 5'-phosphate oxidase)
- PPM1H (protein phosphatase, Mg2+/Mn2+ dependent 1H)
- PPP1R2 (protein phosphatase 1 regulatory inhibitor subunit 2)
- PPP1R2B (PPP1R2 family member B)
- PPTC7 (protein phosphatase targeting COQ7)
- PTMA (prothymosin alpha)
- PTMS (parathymosin)
- PTRHD1 (peptidyl-tRNA hydrolase domain containing 1)
- RABEP1 (rabaptin, RAB GTPase binding effector protein 1)
- RAD23B (RAD23 nucleotide excision repair protein B)
- RASSF2 (Ras association domain family member 2)
- RCN2 (reticulocalbin 2)
- REEP1 (receptor accessory protein 1)
- RGN (regucalcin)
- RNF115 (ring finger protein 115)
- RWDD1 (RWD domain containing 1)
- SATB2 (SATB homeobox 2)
- SEL1L3 (SEL1L family member 3)
- SESTD1 (SEC14 and spectrin domain containing 1)
- SF3B4 (splicing factor 3b subunit 4)
- SGTB (small glutamine rich tetratricopeptide repeat co-chaperone beta)
- SKA3 (spindle and kinetochore associated complex subunit 3)
- SLC25A21 (solute carrier family 25 member 21)
- SLC2A3 (solute carrier family 2 member 3)
- SMIM12 (small integral membrane protein 12)
- SPATA13 (spermatogenesis associated 13)
- STARD4 (StAR related lipid transfer domain containing 4)
- STX1A (syntaxin 1A)
- SUMO2 (small ubiquitin like modifier 2)
- SYAP1 (synapse associated protein 1)
- TCP11L1 (t-complex 11 like 1)
- TFCP2L1 (transcription factor CP2 like 1)
- TMEM222 (transmembrane protein 222)
- TNFRSF21 (TNF receptor superfamily member 21)
- TNIP2 (TNFAIP3 interacting protein 2)
- TNNC2 (troponin C2, fast skeletal type)
- TOMM7 (translocase of outer mitochondrial membrane 7)
- TPGS2 (tubulin polyglutamylase complex subunit 2)
- TPT1 (tumor protein, translationally-controlled 1)
- TRAM2 (translocation associated membrane protein 2)
- TSR2 (TSR2 ribosome maturation factor)
- TTC1 (tetratricopeptide repeat domain 1)
- TXN2 (thioredoxin 2)
- UBE2B (ubiquitin conjugating enzyme E2 B)
- USP19 (ubiquitin specific peptidase 19)
- WTAP (WT1 associated protein)
- ZC3HAV1 (zinc finger CCCH-type containing, antiviral 1)
- ZNF239 (zinc finger protein 239)
- ZNF362 (zinc finger protein 362)
- ZNF428 (zinc finger protein 428)
- ZNF485 (zinc finger protein 485)
- ZNF518B (zinc finger protein 518B)
- ZNF646 (zinc finger protein 646)
- ZXDB (zinc finger X-linked duplicated B)

Down-regulated or lower (147):
- SEMA3C (semaphorin 3C)
- NEB (nebulin)
- TMEM59 (transmembrane protein 59)
- TULP3 (TUB like protein 3)
- RHOF (ras homolog family member F, filopodia associated)
- PHLPP1 (PH domain and leucine rich repeat protein phosphatase 1)
- LRRIQ1 (leucine rich repeats and IQ motif containing 1)
- RPP25 (ribonuclease P/MRP subunit p25)
- ZCCHC24 (zinc finger CCHC-type containing 24)
- GNB1 (G protein subunit beta 1)
- MARK4 (microtubule affinity regulating kinase 4)
- GRK5 (G protein-coupled receptor kinase 5)
- CSRNP2 (cysteine and serine rich nuclear protein 2)
- ZNF414 (zinc finger protein 414)
- EXTL2 (exostosin like glycosyltransferase 2)
- LTBP3 (latent transforming growth factor beta binding protein 3)
- ADIRF (adipogenesis regulatory factor)
- SYTL1 (synaptotagmin like 1)
- PPARD (peroxisome proliferator activated receptor delta)
- SERINC3 (serine incorporator 3)
- WDR77 (WD repeat domain 77)
- PCMTD1 (protein-L-isoaspartate (D-aspartate) O-methyltransferase domain containing 1)
- CCND3 (cyclin D3)
- ZNF543 (zinc finger protein 543)
- TIMP2 (TIMP metallopeptidase inhibitor 2)
- RPP21 (ribonuclease P subunit p21)
- GMCL2 (germ cell-less 2, spermatogenesis associated)
- PPP1R16A (protein phosphatase 1 regulatory subunit 16A)
- SLC27A3 (solute carrier family 27 member 3)
- FAM241B (family with sequence similarity 241 member B)
- CBX7 (chromobox 7)
- MYZAP (myocardial zonula adherens protein)
- F2R (coagulation factor II thrombin receptor)
- ZFP90 (ZFP90 zinc finger protein)
- KDSR (3-ketodihydrosphingosine reductase)
- ZNF600 (zinc finger protein 600)
- RBMS1 (RNA binding motif single stranded interacting protein 1)
- XDH (xanthine dehydrogenase)
- APOBEC3F (apolipoprotein B mRNA editing enzyme catalytic subunit 3F)
- CAMTA1 (calmodulin binding transcription activator 1)
- TECPR1 (tectonin beta-propeller repeat containing 1)
- DNAH8 (dynein axonemal heavy chain 8)
- SH2D5 (SH2 domain containing 5)
- ZNF189 (zinc finger protein 189)
- PHF1 (PHD finger protein 1)
- F5 (coagulation factor V)
- SLC35E1 (solute carrier family 35 member E1)
- APPBP2 (amyloid beta precursor protein binding protein 2)
- GORAB (golgin, RAB6 interacting)
- HBA1 (hemoglobin subunit alpha 1)
- TBC1D20 (TBC1 domain family member 20)
- ABCD4 (ATP binding cassette subfamily D member 4)
- LPIN1 (lipin 1)
- PCGF5 (polycomb group ring finger 5)
- BHLHE40 (basic helix-loop-helix family member e40)
- SYNE3 (spectrin repeat containing nuclear envelope family member 3)
- TRIM41 (tripartite motif containing 41)
- BTBD3 (BTB domain containing 3)
- APOE (apolipoprotein E)
- MTF1 (metal regulatory transcription factor 1)
- PROS1 (protein S)
- GTF3A (general transcription factor IIIA)
- SNX33 (sorting nexin 33)
- LMO4 (LIM domain only 4)
- MIPOL1 (mirror-image polydactyly 1)
- IER3IP1 (immediate early response 3 interacting protein 1)
- CCDC102A (coiled-coil domain containing 102A)
- DGKH (diacylglycerol kinase eta)
- FBLIM1 (filamin binding LIM protein 1)
- MCF2L (MCF.2 cell line derived transforming sequence like)
- COL1A1 (collagen type I alpha 1 chain)
- BCL6 (BCL6 transcription repressor)
- SLC39A11 (solute carrier family 39 member 11)
- OASL (2'-5'-oligoadenylate synthetase like)
- RFX7 (regulatory factor X7)
- KRT222 (keratin 222)
- LSM5 (LSM5 homolog, U6 small nuclear RNA and mRNA degradation associated)
- VAV1 (vav guanine nucleotide exchange factor 1)
- ACTN3 (actinin alpha 3)
- FRK (fyn related Src family tyrosine kinase)
- SMAP1 (small ArfGAP 1)
- CDKN1A (cyclin dependent kinase inhibitor 1A)
- FBXL8 (F-box and leucine rich repeat protein 8)
- CASKIN1 (CASK interacting protein 1)
- VEZT (vezatin, adherens junctions transmembrane protein)
- ISL2 (ISL LIM homeobox 2)
- TSC22D2 (TSC22 domain family member 2)
- SHC4 (SHC adaptor protein 4)
- GDF15 (growth differentiation factor 15)
- UBXN8 (UBX domain protein 8)
- ZCCHC14 (zinc finger CCHC-type containing 14)
- DGKQ (diacylglycerol kinase theta)
- DHRS1 (dehydrogenase/reductase 1)
- EEF1A1 (eukaryotic translation elongation factor 1 alpha 1)
- MLXIPL (MLX interacting protein like)
- ST3GAL1 (ST3 beta-galactoside alpha-2,3-sialyltransferase 1)
- ESPN (espin)
- TMEM230 (transmembrane protein 230)
- PSMG2 (proteasome assembly chaperone 2)
- ZKSCAN2 (zinc finger with KRAB and SCAN domains 2)
- DGCR2 (DiGeorge syndrome critical region gene 2)
- ITPKB (inositol-trisphosphate 3-kinase B)
- FABP6 (fatty acid binding protein 6)
- SARDH (sarcosine dehydrogenase)
- SNTB1 (syntrophin beta 1)
- SLC25A28 (solute carrier family 25 member 28)
- ACTR1B (actin related protein 1B)
- NEU1 (neuraminidase 1)
- HAPLN3 (hyaluronan and proteoglycan link protein 3)
- SH3BGRL2 (SH3 domain binding glutamate rich protein like 2)
- ZNF608 (zinc finger protein 608)
- GPATCH11 (G-patch domain containing 11)
- AGAP2 (ArfGAP with GTPase domain, ankyrin repeat and PH domain 2)
- USP30 (ubiquitin specific peptidase 30)
- TNFRSF1A (TNF receptor superfamily member 1A)
- NR2F2 (nuclear receptor subfamily 2 group F member 2)
- NDUFA11 (NADH:ubiquinone oxidoreductase subunit A11)
- TRIM3 (tripartite motif containing 3)
- TMEM184A (transmembrane protein 184A)
- ABCC3 (ATP binding cassette subfamily C member 3)
- ZNF250 (zinc finger protein 250)
- TK2 (thymidine kinase 2)
- ZNF146 (zinc finger protein 146)
- PITPNC1 (phosphatidylinositol transfer protein cytoplasmic 1)
- IGSF8 (immunoglobulin superfamily member 8)
- SLC25A36 (solute carrier family 25 member 36)
- ADAMTS7 (ADAM metallopeptidase with thrombospondin type 1 motif 7)
- ADGRE2 (adhesion G protein-coupled receptor E2)
- PLEKHG6 (pleckstrin homology and RhoGEF domain containing G6)
- CYP24A1 (cytochrome P450 family 24 subfamily A member 1)
- ABLIM3 (actin binding LIM protein family member 3)
- DTNB (dystrobrevin beta)
- ABHD3 (abhydrolase domain containing 3, phospholipase)
- FUT1 (fucosyltransferase 1 (H blood group))
- COQ10B (coenzyme Q10B)
- MAPKBP1 (mitogen-activated protein kinase binding protein 1)
- DENND4A (DENN domain containing 4A)
- GKAP1 (G kinase anchoring protein 1)
- PDGFA (platelet derived growth factor subunit A)
- LEPROTL1 (leptin receptor overlapping transcript like 1)
- ATAT1 (alpha tubulin acetyltransferase 1)
- ZBTB44 (zinc finger and BTB domain containing 44)
- ZSCAN25 (zinc finger and SCAN domain containing 25)
- MAPK10 (mitogen-activated protein kinase 10)
- HECW2 (HECT, C2 and WW domain containing E3 ubiquitin protein ligase 2)
- ZMYM6 (zinc finger MYM-type containing 6)
- SMARCC2 (SWI/SNF related BAF chromatin remodeling complex subunit C2)
